Tubulin inhibitor 6_HOP62
Homo sapiens, Harmonizome dataset Tahoe Therapeutics Tahoe 100M Perturbation Atlas

Tubulin inhibitor 6 perturbation in HOP62 cell line (Tahoe Therapeutics)

Set type: drug perturbation
Association: gene-drug perturbation associations by differential expression of gene following drug perturbation
Measurement: gene expression by RNA-seq

Increased expression (100):
KCNMA1, GBE1, PLOD2, COL5A1, EXT1, HMGA2, HSP90B1, SEPTIN9, TRIO, ASPH, MT2A, TPT1, JARID2, NAV1, AHNAK, SLC2A3, ENO1, HIVEP2, VEGFA, ACTG1, PTPRM, HSP90AB1, NAV2, PCBP3, INTS6,
SIPA1L1, P4HB, TNS1, AFF3, COL7A1, BNIP3L, HPCAL1, BACE2, CXCL8, RABGEF1, SIPA1L3, MYH9, RPS8, RPS12, DTNA, SDC4, FNIP1, MT1E, HNRNPA1, SQSTM1, GPC5, RPS3, PRELID2, LHFPL2, NPM1,
RCOR1, AKAP12, PFKFB4, EEF1A1, CDH13, CAMTA1, PPP1R15A, ZSWIM6, RPL37A, ANKRD11, AGAP1, TGFB1, PLEC, SLC4A7, RPS6, EEF2, IL11, NR3C1, DOCK5, ERC1, ATXN1, ANGPTL4, SFPQ, RUNX1, CTNNA1,
CAPRIN2, NFE2L2, COL6A3, PCBP2, LIMS1, SPSB1, ZNF638, MAGI2, BTBD9, CRIM1, GLRX, ARHGAP22, RPL37, LRRFIP1, HERC4, NUMB, COL6A2, TTC3, HSPA8, CANX, GOLGB1, LPP, SHISA5, CLIC4, ABTB2

Decreased expression (100):
- FN1 (fibronectin 1)
- VIM (vimentin)
- TMSB10 (thymosin beta 10)
- GAPDH (glyceraldehyde-3-phosphate dehydrogenase)
- CD44 (CD44 molecule (IN blood group))
- IGF2 (insulin like growth factor 2)
- CALM1 (calmodulin 1)
- TENM2 (teneurin transmembrane protein 2)
- PTMA (prothymosin alpha)
- GLIS3 (GLIS family zinc finger 3)
- TOP2A (DNA topoisomerase II alpha)
- EGR1 (early growth response 1)
- ITGB1 (integrin subunit beta 1)
- ELL2 (elongation factor for RNA polymerase II 2)
- NDRG1 (N-myc downstream regulated 1)
- SPARC (secreted protein acidic and cysteine rich)
- CCND1 (cyclin D1)
- ANKRD28 (ankyrin repeat domain 28)
- NUCKS1 (nuclear casein kinase and cyclin dependent kinase substrate 1)
- TNNC1 (troponin C1, slow skeletal and cardiac type)
- PTPN12 (protein tyrosine phosphatase non-receptor type 12)
- PGK1 (phosphoglycerate kinase 1)
- S100A10 (S100 calcium binding protein A10)
- TANC2 (tetratricopeptide repeat, ankyrin repeat and coiled-coil containing 2)
- OSMR (oncostatin M receptor)
- CENPF (centromere protein F)
- MYO10 (myosin X)
- RFX8 (regulatory factor X8)
- IGFBP4 (insulin like growth factor binding protein 4)
- TGFBI (transforming growth factor beta induced)
- ENPP1 (ectonucleotide pyrophosphatase/phosphodiesterase 1)
- TUBB (tubulin beta class I)
- KLF7 (KLF transcription factor 7)
- RNF24 (ring finger protein 24)
- TPX2 (TPX2 microtubule nucleation factor)
- MKI67 (marker of proliferation Ki-67)
- SCLT1 (sodium channel and clathrin linker 1)
- RRBP1 (ribosome binding protein 1)
- ANXA2 (annexin A2)
- TAGLN2 (transgelin 2)
- SMC4 (structural maintenance of chromosomes 4)
- SBF2 (SET binding factor 2)
- ARL6IP1 (ARL6 interacting reticulophagy regulator 1)
- MYL12A (myosin light chain 12A)
- TXNIP (thioredoxin interacting protein)
- KIF14 (kinesin family member 14)
- COL1A1 (collagen type I alpha 1 chain)
- LGALS1 (galectin 1)
- HIF1A (hypoxia inducible factor 1 subunit alpha)
- DIAPH3 (diaphanous related formin 3)
- ERRFI1 (ERBB receptor feedback inhibitor 1)
- PKM (pyruvate kinase M1/2)
- RTN4 (reticulon 4)
- CALM2 (calmodulin 2)
- PDIA3 (protein disulfide isomerase family A member 3)
- CENPE (centromere protein E)
- COL6A1 (collagen type VI alpha 1 chain)
- ANLN (anillin, actin binding protein)
- TIMP1 (TIMP metallopeptidase inhibitor 1)
- MIS18BP1 (MIS18 binding protein 1)
- ZMYND8 (zinc finger MYND-type containing 8)
- P4HA1 (prolyl 4-hydroxylase subunit alpha 1)
- ASPM (assembly factor for spindle microtubules)
- ACTN4 (actinin alpha 4)
- PRR11 (proline rich 11)
- USP3 (ubiquitin specific peptidase 3)
- ECT2 (epithelial cell transforming 2)
- PLEKHA5 (pleckstrin homology domain containing A5)
- ARPC2 (actin related protein 2/3 complex subunit 2)
- TGFBR2 (transforming growth factor beta receptor 2)
- KIF18B (kinesin family member 18B)
- FTL (ferritin light chain)
- KIF18A (kinesin family member 18A)
- SGO2 (shugoshin 2)
- CAV1 (caveolin 1)
- BASP1 (brain abundant membrane attached signal protein 1)
- RNF149 (ring finger protein 149)
- NAMPT (nicotinamide phosphoribosyltransferase)
- MAP3K2 (mitogen-activated protein kinase kinase kinase 2)
- MARCKS (myristoylated alanine rich protein kinase C substrate)
- IGFBP3 (insulin like growth factor binding protein 3)
- WSB1 (WD repeat and SOCS box containing 1)
- LMNA (lamin A/C)
- RAD21 (RAD21 cohesin complex component)
- WDR45B (WD repeat domain 45B)
- KIF4A (kinesin family member 4A)
- SYAP1 (synapse associated protein 1)
- HJURP (Holliday junction recognition protein)
- MORF4L2 (mortality factor 4 like 2)
- TPI1 (triosephosphate isomerase 1)
- RIN2 (Ras and Rab interactor 2)
- DIAPH2 (diaphanous related formin 2)
- TBC1D5 (TBC1 domain family member 5)
- ANTXR1 (ANTXR cell adhesion molecule 1)
- LMAN1 (lectin, mannose binding 1)
- IGF2BP2 (insulin like growth factor 2 mRNA binding protein 2)
- KCNQ5 (potassium voltage-gated channel subfamily Q member 5)
- FSTL1 (follistatin like 1)
- SCD (stearoyl-CoA desaturase)
- THBS1 (thrombospondin 1)
